Gene list: CRCGN015_HEPG2_48H:N14
Species: Homo sapiens
Database: Harmonizome dataset Carcinogenome Chemical Perturbation Carcinogenicity Signatures
Description: cobalt sulfate heptahydrate 33.43 um perturbation at 48 h in HEPG2 (Carcinogenome)
Set type: small molecule perturbation
Association: gene-small molecule perturbation associations by differential expression of gene following small molecule perturbation
Measurement: gene expression by L1000 assay

Increased expression (16):
- SPAG4 (sperm associated antigen 4)
- BNIP3 (BCL2 interacting protein 3)
- BNIP3L (BCL2 interacting protein 3 like)
- KDM3A (lysine demethylase 3A)
- P4HA1 (prolyl 4-hydroxylase subunit alpha 1)
- P4HA2 (prolyl 4-hydroxylase subunit alpha 2)
- INSIG2 (insulin induced gene 2)
- ALDOC (aldolase, fructose-bisphosphate C)
- CHAC1 (ChaC glutathione specific gamma-glutamylcyclotransferase 1)
- ERO1A (endoplasmic reticulum oxidoreductase 1 alpha)
- CA9 (carbonic anhydrase 9)
- HILPDA (hypoxia inducible lipid droplet associated)
- KDM5D (lysine demethylase 5D)
- EIF1AY (eukaryotic translation initiation factor 1A Y-linked)
- IPO13 (importin 13)
- EGLN3 (egl-9 family hypoxia inducible factor 3)

Decreased expression (9):
- CEBPZ (CCAAT enhancer binding protein zeta)
- VAT1 (vesicle amine transport 1)
- CCDC86 (coiled-coil domain containing 86)
- TEX10 (testis expressed 10)
- PSMD10 (proteasome 26S subunit, non-ATPase 10)
- SPG21 (SPG21 abhydrolase domain containing, maspardin)
- RPP25 (ribonuclease P/MRP subunit p25)
- DDX56 (DEAD-box helicase 56)
- AARSD1 (alanyl-tRNA synthetase domain containing 1)
